Organism: Mus musculus
Source: Enrichr library HDSigDB Mouse 2021
Set type: gene signatures collected for Huntington's disease research
Resource: https://www.hdinhd.org/

Genes (50):
Abcc8 Aldh5a1 Amdhd1 As3mt Ascl2 Atf3 Atf7ip Atp6v1e2 Bbc3 Btg3 Card19 Ccdc28b Cgn Cth Dydc1 Ecm1 Eif4e2 Fam53a Gmppb Higd1a Icos Ifi30 Ifi44 Il27 Lmo1
Lyzl4 Nxnl2 Pcdhgb7 Plaur Plcd4 Pmfbp1 Ppp1r15a Prpsap1 Prss53 R3hcc1 Rab7b Rbpms2 Rnf151 S100a5 Sdf2l1 Sgcg Shisa6 Stc1 Tex101 Tlcd3b Tm4sf19 Tnfrsf12a Tnp1 Trmu Vpreb3

Gene set: HD-specific Set Of Genes (Cluster 5) PMID28499347
Study: PMID:28499347
